AF-25-BS76_1uM
Homo sapiens, Harmonizome dataset NIBR DRUG-seq U2OS MoA Box Gene Expression Profiles

Dose=1uM, Alectinib, ALK Tyrosine Kinase Receptor Inhibitors;Echinoderm Microtubule-Associated Protein-like 4-ALK Tyrosine Kinase Receptor (EML4- ALK) Inhibitors targeting ALK, EML4 (Novartis, 49806720)

Link: https://pubchem.ncbi.nlm.nih.gov/compound/49806720
Set type: drug perturbation
Association: gene-drug perturbation associations by differential expression of gene following drug perturbation
Measurement: gene expression by RNA-seq

Increased expression (10):
- PHGDH (phosphoglycerate dehydrogenase)
- EIF4EBP1 (eukaryotic translation initiation factor 4E binding protein 1)
- CST3 (cystatin C)
- PHPT1 (phosphohistidine phosphatase 1)
- RHOG (ras homolog family member G)
- NUPR1 (nuclear protein 1, transcriptional regulator)
- MCM7 (minichromosome maintenance complex component 7)
- SLC3A2 (solute carrier family 3 member 2)
- C19orf33 (chromosome 19 open reading frame 33)
- MYL12B (myosin light chain 12B)

Decreased expression (2):
PDLIM7, SLC33A2
